Organism: Homo sapiens
Source: Harmonizome dataset Carcinogenome Chemical Perturbation Carcinogenicity Signatures
Set type: small molecule perturbation
Association: gene-small molecule perturbation associations by differential expression of gene following small molecule perturbation
Measurement: gene expression by L1000 assay

Increased expression (28):
GPER1, IKBKE, SMIM40, GFOD1, TIMM22, ABHD6, CHN1, ADGRE5, MOK, LOC122526780, ICAM1, DYNLT3, ANO1, JADE2, RFNG, INPP4B, TIMP2, NOSIP, C2CD2, PPARG, KCNK1, EPN2, DYRK3, MAST2, RRS1,
POLE2, HSPA1A, KLHL9

Decreased expression (29):
IARS2, GNAS, LDHD, PLEKHJ1, CCDC86, OXA1L, CSK, TLCD3A, MAPK13, HMG20B, ITGB1BP1, PCNA, NR2F6, B4GAT1, ZMIZ1, TM9SF2, CCNB2, RALA, ADI1, POLR2I, DNAJA3, DSG2, ISOC1, UGDH, PEG10,
KYAT3, RPL27A, EGF, RPL3

Set: CRCGN009_HEPG2_24H:L19
chlorphenamine 40.0 um perturbation at 24 h in HEPG2 (Carcinogenome)
